Gene list: MARF1
Organism: Homo sapiens
Source: Harmonizome dataset CM4AI KOLF21J CRISPRi Gene Perturbation Atlas
Set type: gene perturbation
Association: gene-gene perturbation associations by differential expression of gene A following perturbation of gene B
Measurement: gene expression by RNA-seq
meiosis regulator and mRNA stability factor 1 (NCBI Entrez Gene Database, 9665)

Increased expression (246):
RTBDN, DHRS2, BTBD19, CTF1, IL4I1, UPP2, SLC26A9, OTOA, NBPF3, MPPED1, PPP1R36, CHRND, C4orf50, ZNF492, RANBP3L, DNAH8, FNDC7, THTPA, MYO18B, CHRNB4, TUBB1, TMEM150B, PKN3, CFAP126, PSORS1C1,
POSTN, PCDHB12, SLC36A2, CTSS, MUCL3, P2RY8, WAS, LBP, C1QTNF12, CD86, ZNF582, CD300LG, HCRTR2, SLC5A1, TMPRSS11F, GPR4, PLEKHG7, GCLC, USH1G, LURAP1L, ME1, ZNF98, NAPSA, USP26, ANKRD29,
OPRL1, NEU4, TAS2R1, SFXN2, LYNX1, FHL5, OTUD6A, DCTD, HAS2, OLIG2, PRX, KNG1, NANOS2, SCGB3A1, MUC1, IFT74, OR1A1, PCDHB9, FOXA2, HES7, RASA4B, CTNNAL1, ACTL8, ZC3H11C, TMOD4,
PDE4D, GBP4, FKBP7, VN1R2, MGAM, LDB3, CXCL13, COL3A1, LOC107986837, TMPRSS7, SMIM41, GK3, SPMAP1, EPCIP, CIMAP3, NPIPA6, SPAAR, H3C14, TMEM269, IQCN, STPG3, GSTT4, CIROP, JAML, OR1C1,
ASB9, BDKRB1, VCX3A, CDKN2A, CCR7, LSP1, PDE1C, GPN2, SCRT2, CATSPER1, LIX1, CLIP4, TRIM61, OR2D3, ARMC10, LRRC72, DOK7, IMPG2, SELL, HTR3E, ABCA9, ABCA8, OSTN, RNF183, IL16,
ACE2, GDF7, CAPN14, HCAR1, SLC32A1, FAM177B, C11orf16, SPATA3, CCDC27, TTC9B, BAHCC1, IFNL4, ISLR, TEKT5, TEKT1, CYP2A6, GCOM1, CLRN2, ZMYND15, CYBB, GOLGA6C, GBA3, GP1BB, VAX2, CH25H,
CUEDC1, SMAD6, SERPINB11, C11orf91, SH3GLB2, CDK20, CSF1R, HMGB4, WDR12, KCNA2, MEPE, DENND2D, CCDC78, CNGB1, STRC, EVI2A, GJC2, IBSP, B4GALNT1, NT5DC4, ALKBH2, EMILIN3, FBXO40, GTF2A1L, ZFP92,
EPGN, C20orf144, GADD45G, RIPPLY2, COL9A2, RUSC1, RAD9A, FOSB, PTGER2, NWD1, DEFB105A, CNDP1, LEP, RNASE6, GRM6, TRAF5, RBP3, CD36, SNX10, ASCL3, ASCL2, CFAP58, NMUR1, PCDH7, TMEM72,
SPNS2, MOGAT2, PARP10, PHYHIPL, SPINK14, CDK10, AVP, CAPS, LGALS2, GALR1, KIF12, LRRC31, SLCO1C1, LY6G5C, TSKS, PRR5L, CD8B, APOL3, F13A1, MT1A, POTEJ, SLITRK6, TGM6, UROD, RAB39B,
OR4M2, STMND1, PF4V1, SLC7A7, PADI1, COMMD1, POGLUT3, RBBP6, C21orf58, INPP5E, FBXW12, EIPR1, SF3A1, NXPH1, FECH, FAM89B, SPATA24, CRELD2, ZFP14, GPRC5B, PCLO

Decreased expression (123):
VTA1, C1QTNF2, CDNF, SPINK1, ADAM32, RHPN1, CFAP52, CNKSR1, MASP1, CAV2, FOXO6, H2BC8, MARF1, MYO15B, FZD9, WDR77, KLHDC3, SMKR1, FOLR1, ST8SIA3, PCDHB15, IRF4, EIF2AK3, IL11RA, PAX7,
DCUN1D4, NCOR1, GPR137B, AADACL3, WDTC1, ERN2, MAP7D2, SERPINE1, GNL3, CDC45, MED20, BCO2, HEMK1, PDE4B, GNGT2, LARS1, RTF2, EMSY, SEPTIN4, TSPOAP1, EZHIP, AGA-DT, MOSPD1, PKD2L1, CHUK,
POLR2C, RPL13, CYP2C8, ADAR, HSDL1, TMEM190, ZSCAN31, USP45, ABCC10, HEMK2, GPR20, NR1D1, MAN2A2, ZNF707, TCEA2, AKIRIN1, ACOX2, DACT2, HSPB2, PPIG, SKP2, ARL6IP4, UBE3D, JAKMIP1, COX6A2,
GRID2IP, KLHL10, FLRT1, EEPD1, CHST12, RBM24, TEX11, RMDN2, GRIN3B, VWA7, DDX56, GNB3, NAP1L4, TMC8, ITGB1BP2, FBLIM1, NCCRP1, PCGF2, ATP8B2, ACVRL1, CRIP1, AOX1, BACH2, EPHB1, DHX32,
RASGRF1, CSTF2, CTDSPL, INHBE, PLCXD3, CIRSR, GYG2, PTGER4, STAC3, ERICH6, ALDH1A1, HIGD1A, MAL2, TTC9, TGFB1I1, FAM131B, IVNS1ABP, EPPK1, CLVS1, ATP6V1E1, DHODH, IRAK2, CLGN
